Set: Goserelin (acetate)_HT-29
Species: Homo sapiens
Database: Harmonizome dataset Tahoe Therapeutics Tahoe 100M Perturbation Atlas
Description: Goserelin (acetate) perturbation in HT-29 cell line (Tahoe Therapeutics)
Set type: drug perturbation
Association: gene-drug perturbation associations by differential expression of gene following drug perturbation
Measurement: gene expression by RNA-seq

Increased expression (100):
LMO7, RPS3, RPS6, LOC102724023, PLK2, RPL23, RPS12, BCL2L1, HNRNPA2B1, STK24, ZFP36, TJP1, ROCK2, MYH9, RPS2, NTN4, RPS19, VMP1, SMAD3, PRRC2C, PPP1R15A, B2M, RPS8, HIVEP2, GOLGB1,
NPM1, AREG, IGF2BP2, NFAT5, RPL18, AKAP9, PITPNC1, EIF3A, DST, FAT1, DCBLD2, LUC7L3, B4GALT5, FLNB, GOLGA4, MSN, AKAP13, UTRN, SET, APLP2, AFDN, HYOU1, HSP90AB1, SMC1A, CENPF,
ABTB2, HSP90AA1, ITGA2, ANKRD11, ARHGAP29, NUCKS1, TAX1BP1, CCNYL1, CLDN4, PPL, MYL6, HSPA8, CTNND1, ATAD2, ITPRID2, RPL21, EIF4G2, AKAP12, KLF6, ARHGAP42, CTBP2, RBM39, LIMA1, SPRED2, LMNA,
YBX3, RPS21, PHF20L1, NFE2L1, HNRNPU, TPM3, BRD2, CBX3, PRPF40A, RBM25, VEGFA, LRCH1, OSBPL10, HSD17B2, CLIC5, POTEF, PMEPA1, KDELR1, SRRM1, PPARG, SMARCA5, SFPQ, RPL9, TNFRSF21, BOD1L1

Decreased expression (100):
FRY MYH14 LYZ ANXA2 FTH1 TPT1 SAMD12 GMDS DIAPH2 SCD KRT20 RPLP1 TMEM123 NDRG1 ACACA MMP7 AGR2 PABPC1 DGKH RPS24 SQSTM1 AGAP1 AHNAK MUC5AC LAMA4
HMGCS1 ERO1A PTPRK TMEM65 TNFRSF10B INSIG1 PDIA3 ATP1B1 TM4SF4 GAPDH SLC12A2 S100A6 PKM CCSER1 GNAS WDR45B ERN1 NAALADL2 GNGT1 POF1B ZMYND8 TMTC2 PCED1B P4HA1 RPS25
KRT8 MAML3 SDC4 FOXO3 SLC45A4 SNTB1 GCNT3 GFPT1 PDE4D CD55 LDHA PRELID2 GNPDA1 PTK2 RNF213 LGALS4 ZBTB20 INTS6 PLOD2 ADIPOR2 HM13 FBXO32 TFRC ZC3HAV1 SDCBP
NF1 RPS16 KDM3A PGK1 ARF1 EFNA5 ASNS ARHGEF38 RPL27A SERINC5 EEF2 PELI1 TRIO RTN3 MAML2 SEMA4B TES EGR1 SLC7A11 SLC38A1 STAU1 TAS2R14 ARHGAP26 RPLP0 TRPS1
